PECAM1
Homo sapiens, Harmonizome dataset LINCS L1000 CMAP CRISPR Knockout Consensus Signatures

platelet/endothelial cell adhesion molecule 1. The protein encoded by this gene is found on the surface of platelets, monocytes, neutrophils, and some types of T-cells, and makes up a large portion of endothelial cell intercellular junctions. The encoded protein is a member of the immunoglobulin superfamily and is likely involved in leukocyte migration, angiogenesis, and integrin activation. [provided by RefSeq, May 2010] (NCBI Entrez Gene Database, 5175)

Link: https://ncbi.nlm.nih.gov/gene/5175
Set type: gene perturbation
Association: gene-gene associations by differential expression of gene A following perturbation of gene B
Measurement: gene expression by L1000 assay

Increased expression (250):
ADI1, RPS4Y1, CDCA4, HLA-DQA1, TXNDC9, LGALS13, JCHAIN, NUSAP1, S100A7, BEX1, NEFH, CSTA, PBK, SRGN, CASP1, SKIC8, CDKN1B, LGALS1, DNASE1L3, CXCL12, GATM, LGR5, MMP12, SLC47A1, MAD2L1,
FGL2, RPA3, SRC, CYCS, DLGAP5, NEK2, CEP15, GGH, CDH3, YEATS4, CXCL14, EPHB2, NVL, OLFM4, LGALS3, TMEM38B, CDHR1, ITGAE, CRYM, VRK1, FERMT1, TMEM45A, CALML5, GTPBP8, LEFTY1,
MAP2K6, POLE2, SLC4A4, KRT5, TMPO, DIPK1A, CD177, SLC25A13, LTBP1, NUP107, RBM3, LYZ, STMN2, CA2, MS4A12, SIVA1, SLC5A6, SUB1, CD1E, ITGB3BP, SNAP25, RXYLT1, DCK, OIP5, RLIG1,
LTF, XPO7, PSMD10, SDHAF3, KDM5D, CD8A, CTNNAL1, CD48, PARM1, POLE3, IKBKE, TMBIM4, IL7, CCL5, THBS1, MARCKS, CCR2, IL7R, RAB32, NDRG2, DIXDC1, EMP3, PRC1, CNTNAP2, NT5DC2,
LYN, LORICRIN, PDSS1, RTN1, FHOD3, NAE1, COMMD8, AURKA, NOX1, ID4, JAG1, SDC1, BCL11A, DEGS1, WFDC1, CCL19, APOBEC3B, EIF1AY, BPHL, PID1, NETO2, CMPK1, RNH1, LGR4, UBE2N,
PADI2, PTTG1, PPP1CB, CDC42EP4, SPAG1, RNASE2, SSX2IP, TTK, PIR, ADK, BIRC5, CPVL, CLCA1, PRR7, ZG16, RMI1, CLEC10A, MAP3K5, CD2, LARS1, SPA17, CGRRF1, SINHCAF, RPP40, MYCL,
IL2RG, ACAT1, AKR7A3, IGSF6, COL4A5, TGFBR3, HMMR, SULT1B1, TMEM168, DCXR, RNASE3, SOAT1, ACTL6A, CCNA2, CCNE2, LTB, PLGRKT, IKZF1, LST1, PAK1IP1, TMEM14B, FRZB, ST6GALNAC2, MELK, SOSTDC1,
HMGB2, NSL1, PER3, NIPSNAP2, RFC3, HLA-DQB2, GRB7, PWP1, PTPRN2, SATB2, SORBS3, GZMK, SPTSSA, GATA6, PARPBP, FMO5, KRT2, NANS, CD1C, NQO1, LMOD1, CD9, LGALS2, SLCO2A1, ELOVL6,
PTGES, MAT2B, PRIM1, CHEK2, C1orf174, DMAC2L, CCNB1IP1, PSRC1, CHMP4A, HMGB3, AKR1B1, AKR7A2, PLEKHF2, PIGB, DBF4, FOXC1, NXPE4, EPHX2, PDK1, APOC2, LY86, CLDN8, ITGA8, GUCY2C, UBE2C,
LXN, KIF20B, ACTR6, COQ3, DSCC1, AIMP1, CREBL2, EEF1E1, FAM162A, PCP4, TDP1, COPS4, TMX1, NCAPH, POLB, BHMT, UBR7, SEPHS1, DACH1, TLK2, SNX4, CCP110, MRPL33, NR1D2, CAND1

Decreased expression (249):
NFKBIE, GNAS, XIC, MAGEA3, NEAT1, ECM1, POLDIP2, KLK10, RGCC, CD163, HMGCS1, MYH10, HMOX1, MTUS1, DOCK9, FOXO1, CEL, TNFRSF10B, ISG15, ASPN, IFI6, ACSL1, DHRS2, MAFB, CHAC1,
IGFBP2, MAGEA12, PLK2, ZMYM2, AREG, LMO2, PDZD2, MX1, GBP2, CLDN7, ABHD4, AKAP12, CDKN1A, GARS1, COL11A1, GADD45A, IL32, EGR1, THBS2, EGR2, SYT17, VSIG4, OLFML2B, DYNLL1, ALDH1A1,
IER5, DCHS1, SERPINB2, MFAP5, PPP1R15A, COL5A2, IRS2, TESC, IFITM1, ITPKB, LY96, FABP4, GLUL, GIMAP6, LTBP2, HOPX, UBE2L6, NUPR1, ZMAT3, KLK11, LRRC17, THBS4, CDA, ZBED2, CD55,
NRN1, NEU1, ANO1, C5AR1, CD14, OSBPL10, IRF7, P4HA2, ATF3, OXA1L, CDK5R1, ASNS, PLXND1, MEOX2, PFKFB3, IFI44, ARHGEF3, TNFSF4, OAS3, ANKRD11, STC2, GPRC5B, G0S2, GCNT3, ZFP36,
FAM117A, GABARAPL1, ADGRG2, SLC12A7, TSPAN5, PMAIP1, PLAAT3, TSC22D2, PLEKHM1, TNNC1, ABAT, MGLL, CBS, LRIG1, WIPI1, JUP, CXCL8, LAMA2, TAP1, CLEC2B, LAMB1, IL1B, ABLIM1, RFTN1, IDS,
TBC1D16, TRIB3, CDH5, IL1RN, SUSD6, CHST11, TPP1, RASGRP3, KLHL24, IFI27, CXCL10, PODXL, RRAGD, EFNA1, NPC1, PFN2, OAS2, GULP1, ARHGEF2, MCL1, H1-0, MMP2, CHP1, MIR22HG, FLT1,
IFI44L, PXDN, TCIM, KRT18, RGS16, AICDA, PRAME, TARS1, SMAD3, RAB11FIP1, ZFP36L1, SCG5, SLC7A7, IFITM2, EIF5A, CTSL, CTSA, RSAD2, GPR137B, GTPBP2, KDR, ANGPT2, SIRT3, DROSHA, BEX3,
ZNF91, ATP9A, RNF6, SLC2A5, HSPA1A, RNASE1, ZNF83, POU2AF1, ZSWIM8, VWF, FN1, MAP4K4, ATF4, SERPING1, SMARCA1, ARG2, CP, SULF1, HERC6, KLHL41, GASK1B, PLK3, NOX4, TNFRSF1A, CPD,
RAB13, FGG, HOXA1, ADGRF5, CLDN10, GPNMB, SLC2A6, BRD2, IGF2R, MXRA5, MYC, MSL1, TIPARP, TIE1, ARID4B, ZBTB16, ADAR, ITSN2, JMJD1C, TDO2, FADS3, PAM, INHBA, ORAI3, ALOX5,
MSX1, SLCO4A1, ELF1, INHBE, MAF, PCOLCE, SST, IGLL1, MMP10, TFF3, TAX1BP3, BMERB1, WWC3, SLC2A10, CRCT1, GIMAP4, VPS37B, BLTP2, SERPINE1, AKAP8L, SCNN1A, UBR4, ITM2A, CLCN4
